Gene set: BRD-U51951544_-666_HT29_6.0_h_10.0_um
Species: Homo sapiens
Database: Harmonizome dataset LINCS L1000 CMAP Signatures of Differentially Expressed Genes for Small Molecules
Set type: small molecule perturbation
Association: gene-small molecule associations by differential expression of gene following small molecule perturbation
Measurement: gene expression by L1000 assay

Increased expression (50):
- 1060P11.3
- ABAT (4-aminobutyrate aminotransferase)
- AEBP1 (AE binding protein 1)
- ALDH5A1 (aldehyde dehydrogenase 5 family member A1)
- ARPP19 (cAMP regulated phosphoprotein 19)
- BSG (basigin (Ok blood group))
- CCND2 (cyclin D2)
- CLIC5 (CLIC family member 5)
- COL1A1 (collagen type I alpha 1 chain)
- COL3A1 (collagen type III alpha 1 chain)
- CRP (C-reactive protein)
- CYBRD1 (cytochrome b reductase 1)
- DCN (decorin)
- EIF5A (eukaryotic translation initiation factor 5A)
- FABP1 (fatty acid binding protein 1)
- FBN2 (fibrillin 2)
- FGG (fibrinogen gamma chain)
- GAS6 (growth arrest specific 6)
- GPM6A (glycoprotein M6A)
- HLA-DQA1 (major histocompatibility complex, class II, DQ alpha 1)
- HLA-DQB1 (major histocompatibility complex, class II, DQ beta 1)
- IDH2 (isocitrate dehydrogenase (NADP(+)) 2)
- IER3 (immediate early response 3)
- IFI27 (interferon alpha inducible protein 27)
- IFI6 (interferon alpha inducible protein 6)
- IFIT1 (interferon induced protein with tetratricopeptide repeats 1)
- IFITM1 (interferon induced transmembrane protein 1)
- IFITM2 (interferon induced transmembrane protein 2)
- IFITM3 (interferon induced transmembrane protein 3)
- IGFBP7 (insulin like growth factor binding protein 7)
- ISG15 (ISG15 ubiquitin like modifier)
- ISYNA1 (inositol-3-phosphate synthase 1)
- ITM2A (integral membrane protein 2A)
- NPIPB3 (nuclear pore complex interacting protein family member B3)
- NPTX2 (neuronal pentraxin 2)
- PBLD (phenazine biosynthesis like protein domain containing)
- PRAME (PRAME nuclear receptor transcriptional regulator)
- QPRT (quinolinate phosphoribosyltransferase)
- RUBCNL (rubicon like autophagy enhancer)
- SLC26A2 (solute carrier family 26 member 2)
- TCL1A (TCL1 family AKT coactivator A)
- THBS1 (thrombospondin 1)
- THY1 (Thy-1 cell surface antigen)
- TNNC1 (troponin C1, slow skeletal and cardiac type)
- TNNT1 (troponin T1, slow skeletal type)
- TSPAN7 (tetraspanin 7)
- TXNIP (thioredoxin interacting protein)
- UGT2B17 (UDP glucuronosyltransferase family 2 member B17)
- ZMYM2 (zinc finger MYM-type containing 2)
- ZSCAN18 (zinc finger and SCAN domain containing 18)

Decreased expression (149):
ACBD3, ADM, ADNP, ADO, AMOTL2, AQP3, ASF1A, AURKA, AVPI1, BAG5, BASP1, BAZ1A, BCL10, BIRC2, BLCAP, BMP4, CCNA2, CD55, CDC20, CDC25A, CDC25B, CDC6, CDCA4, CDK7, CEBPA,
CEBPB, CEBPZ, CENPA, CHERP, CRK, CRYBG1, DKK1, DNAJB1, DUSP14, DUSP4, DUSP5, DUSP6, EED, EIF4B, EXOSC4, FBXO28, FEM1B, FHL2, FOSL1, FZD7, GABPB1, GCH1, GEMIN4, GNAS, GPRC5A,
GRWD1, H2AX, HES1, HMGCS1, HNMT, HSPH1, IMP3, INPP1, INTS5, IRF2, IRS1, IRS2, ISG20L2, JADE1, JADE2, JMJD6, JUNB, KANK1, KCNN4, KEAP1, KRT14, KRT17, KRT7, LDLR, LMO2,
LTF, MAFF, MARCKS, MCL1, MED17, METTL18, MGAT2, MMP7, MRFAP1L1, MYC, NAV2, NCK1, NET1, NFKBIA, NKX3-1, NOP16, NPAS2, NRN1, NUP62, PATZ1, PHLPP1, PPARG, PPFIBP2, PPP1R10, PTGER4,
PTGES, RAB14, RBM15, RGS2, RIN2, RNMT, RPP38, S100P, SASH1, SAV1, SCAF8, SCML1, SERPINB5, SFRP1, SGK1, SLC19A2, SLC20A1, SLC6A14, SLC7A1, SLPI, SNRPE, SOX4, SOX9, SPRY2, SUV39H1,
SYNJ2, TACSTD2, TBP, TBX3, TCN1, TFAP2C, TIMM9, TIPARP, TNFRSF1A, TRIM29, TRIP6, TSC22D2, TSKU, TXLNA, UAP1, UMPS, UTP3, WAC, WEE1, XBP1, YAP1, ZC3H4, ZCCHC2, ZFP36L2
